Organism: Homo sapiens
Source: CM4AI KOLF21J CRISPRi Gene Perturbation Atlas, Harmonizome

Up-regulated genes (236):
ABLIM3, ACKR1, ADCY4, ANKRD26, AQP6, ARHGAP9, ASPDH, ATP6V0A4, BSPH1, BTG4, C17orf113, C7, C7orf57, CABP4, CALHM4, CASP4, CASQ1, CCDC180, CDHR5, CEP95, CFAP141, CFAP99, CHCT1, CHI3L2, CLEC17A,
CLEC1A, COL5A1, COPZ2, COXFA4L3, CPSF4L, CRTAM, CRYBB2, CRYGA, CST4, CTXND2, CXCR6, DAPP1, DBX2, DCTN3, DDI1, DDX43, DENND11, DHRS9, DKK1, DNAH10, DQX1, DRD1, DRD2, DSG1, DYNAP,
ECM1, EDAR, EDDM3A, EEF1AKMT3, EFCAB6, EMCN, EMX2, ENTHD1, ERCC8, EXTL1, FBXO44, FCER1G, FGD2, FGFBP1, FOSB, FOXP2, FOXP3, FOXR1, FRK, FUS, FUT1, FYB2, GALNTL5, GBX1, GK,
GOLGA8Q, GPD1, GPD2, GPRC5B, GZMA, H2BW1, HEATR5B, HGF, HLA-DQB1, HPD, HPGDS, HPS4, HRH4, IL16, IL21R, IL26, IMPG1, INHBB, INSYN1, ITPRID2, JAML, KIAA0319L, KLHDC7B, KLK4, KRI1,
LCN12, LEP, LGALS2, LHX2, LMLN, LRMDA, LRRC24, LRRC74A, LRRN4CL, LY6K, LYRM1, MAB21L1, MAPK6, MAZ, MDFI, MFGE8, MS4A15, MS4A4A, MS4A5, MT1A, MUC22, MYBPHL, MYL4, NCOA5, NELL1,
NF1, NHLRC4, NLRP14, NOX1, NPFF, NPY, NTRK2, NUCLEOLIN, NXPE1, OIT3, OR10G8, OR13A1, OR2T8, OR4M2, OR51B5, OR7D2, OVCH1, PABPC1L2B, PARL, PCDHAC2, PCDHB11, PCDHGA11, PCDHGB2, PGAM4, PITX3,
PLA2G5, PLCZ1, PLGLB2, PLK5, PLPP4, PML, PMM2, POC1A, PODN, POPDC2, PPIF, PRELP, PRF1, PRG2, PROC, PRR15L, PRSS55, PTPDC1, PTPRQ, PXMP2, RAMP3, RASL10A, REC114, SBF2, SCIN,
SCN10A, SERPINA5, SFTPB, SHISA7, SIAH3, SIGLEC7, SLAMF1, SLC22A11, SLC2A2, SLC35G6, SLC45A2, SLC5A9, SLC67A1, SLC6A13, SLC6A7, SLC7A9, SLFN14, SMIM5, SNED1, SPAG8, SPATA22, SRPX2, ST6GALNAC2, TBC1D24, TBPL2,
TCP11, TEX13D, TFG, THAP2, TLE6, TLR7, TMCO5A, TMEM235, TMEM45A, TMEM82, TMEM87B, TNFRSF6B, TNFSF14, TOMM20L, TREML1, TRIM56, TRIM60, TRIML1, TSKS, TTLL13, UCP1, UCP3, UGT2B7, UNC13C, VAX2,
VLDLR, WDFY4, WDR55, WDR76, WFDC9, WIPF1, ZG16, ZNF184, ZNF467, ZNF556, ZNF660-ZNF197

Silenced gene: KLHL42
